# Ethacrynic Acid-125 mg/kg in CMC-Rat-Kidney-3d

Organism: Rattus norvegicus
Source: Enrichr library DrugMatrix
Set type: genes differentially expressed in rat or human cells and tissues after a compound
Resource: https://ntp.niehs.nih.gov/drugmatrix/

Up-regulated or higher (277):
Abca2, Abcb6, Abcc1, Abcc4, Acads, Acadvl, Acp5, Add3, Adnp, Agrn, Akap17a, Akr1a1, Akr1b1, Akr7a3, Akt1, Amfr, Ap2m1, Araf, Arhgdib, Arhgef12, Arl2bp, Aspg, Atp1b1, Atp2b1, Atp5mc3,
Atp5mf, Atp6v0b, Atp9b, Atrnl1, Babam1, Banf1, Bckdhb, Bend5, Bex3, C13h1orf116, C20h6orf136, C7h8orf82, Ca2, Camk2n1, Capg, Cbx6, Cd74, Cdipt, Cfl1, Chkb, Churc1, Cic, Cisd2, Cisd3, Clcnka,
Clic2, Cln6, Clta, Cmtr1, Cnppd1, Cnpy3, Col2a1, Cops4, Cops6, Cryab, Cryz, Ctdsp1, Ctsf, Ctsh, Ctsl, Cxxc5, Ddx24, Dhrs11, Diaph1, Dnpep, Dus1l, Dync1li2, Dyrk2, Edf1, Eef1b2,
Eef2, Eif3g, Emc10, Emc3, Entpd4, Ephx2, Esd, Espn, Etfb, Ethe1, Exosc5, Ezr, Fbxo9, Fbxw5, Fcgrt, Fmnl3, Folr1, Fst, Fth1, Furin, Fxyd2, Gabarap, Galnt2, Gars1, Ggh,
Glb1, Glod5, Glul, Gp2, Gpha2, Gpx3, Grhpr, Grn, Gstp1, Haao, Hand1, Hcfc1r1, Hexa, Hip1, Hk1, Hmgn1, Hspa8, Igfbp5, Immt, Ip6k1, Irf7, Isyna1, Jak3, Kcna2, Kdelr1,
Khk, Kifap3, Kmt2b, Krt7, L3mbtl2, Lamp1, Laptm4b, Larp4b, Ldhb, LOC100125365, LOC302085, Lsm5, Macrod1, Man2c1, Mbd3, Med25, Mfn2, Mif, Mpnd, Mpp1, Mpst, Mrpl30, Mrps16, Msl2, Msrb1,
Mxd4, Myh9, Ncoa1, Ndufa3, Ndufb10, Nf1, Nherf1, Nisch, Nlgn2, Nomo1, Nop53, Nr1h4, Nr2f2, Ntmt1, Nupr1, Oas1k, Oplah, Osgin1, Pacc1, Pah, Palm2akap2, Park7, Pcolce, Pdcd2, Pecr,
Pgk1, Pitpnb, Pitpnm1, Plbd2, Plcg1, Plpp3, Pmpca, Popdc2, Ppp1r1a, Ppp2cb, Prelid1, Prss8, Psenen, Psmb10, Psmb7, Psmd4, Psme1, Ptcd3, PTHR1, Ptpa, Ptpn11, Ptpn18, Ptprj, Pyroxd2, Rap1gap,
Rarres2, Rbbp7, RGD1561181, RGD1564906, Rnaset2, Rpl10a, Rpl29, Rpl6, Rps15, Rps17, Rps19, Rps3a, Rps8, Rpsa, S100a13, S100a1, S100a16, S100a4, Sars1, Scnm1, Sdhb, Sert1, Slc17a5, Slc19a1, Slc22a1, Slc22a12,
Slc25a10, Slc4a4, Slc7a12, Smad5, Snw1, Son, Sparc, Sptlc1, Srrm2, St3gal6, Stard10, Stmn1, Sumo3, Tacr1, Tacstd2, Tatdn2, Tcp1, Thap3, Timm13, Tln1, Tmed9, Tmem134, Tmem147, Tmem204, Tns1,
Tpt1, Trappc1, Triobp, Tsc22d4, Tsen34, Tst, Tubb4b, Tyrobp, Uap1l1, Ube2b, Ubl3, Ubxn6, Umod, Uqcrh, Urod, Usp18, Usp7, Utp3, Vim, Wbp2, Wdfy1, Wdr83os, Wfdc2, Xylb, Zfp219,
Zfp541

Down-regulated or lower (323):
G0s2, Nedd8, Cdo1, Zfand6, Cltc, Arf4, Cd63, Cdh1, Btg2, Itpa, Dhtkd1, Ino80c, Gnpnat1, Bkgd, Ankrd13c, Rin2, Prps1, Smad4, Psma1, Smim14, Gadd45a, Higd2a, Spp1, Tpm4, Tardbp,
Crym, Aspa, Cmbl, Kat2b, Enpep, Scp2, Timm23, Bri3, Lamtor3, Fmc1, Plau, Acsm2, Mtarc2, Ifrd1, Rraga, Fbp1, Iah1, Bzw1, Rps20, Fbln5, Pdia3, Bola3, Adss2, Kdelr2, Slco1a1,
Atp5mc2, Sdhd, Rpl10, Apcs, Thnsl2, Rbis, Tmed2, Rheb, Slc16a1, Cltrn, Trir, Anxa1, Smim7, Ndufb8, Rpl12, Nipsnap1, Galnt11, Tprkb, Trappc2, Serp1, Atp5f1c, Hao2, Egf, Mtmr6, Atp5f1a,
Washc3, Acy1, Rmnd5a, Cd48, Gsta2, Pnrc2, Thap4, C18h18orf32, Hp1bp3, Cib1, Ugdh, Tsc22d1, Mpc1, Ppp1cc, Cndp1, Npm1, RGD1565157, Hspe1, Rsl1d1, Sult1c2a, Aadat, Cpeb4, Uqcrc2, Tmem126a, Cox5a,
Dio1, Rnf5, Arl6, Ccng1, Hibadh, Auh, Selenof, Slc27a2, Ces1c, Tram1, Mcee, Inmt, Pcbp1, Tbca, Tsc22d3, Lrp2, Pgrmc1, Map4k3, Ndrg1, Ivns1abp, Spag9, Nudt4, Pdcd6ip, Mtx2, Znrf1,
Cpq, Nfe2l2, Amacr, Anpep, Rab11b, Aldh6a1, Phb2, Skic8, Cstb, Ranbp9, Itprid2, Hadhb, Etnk1, Spcs3, Tagln, Dmgdh, Calb1, Zfp354a, Cyp2e1, Cdc42, Mtch2, Degs1, Sfrp2, Pawr, Pnrc1,
Haus7, Rb1, Acaa2, Prodh2, Gatm, Gfm1, Cenatac, Lyz2, Sdcbp, Depp1, Fem1b, Atp6v1f, Cyb5a, Comt, Hprt1, Atp5mc1, Slc25a3, Rab5a, Polr2g, Atp5po, Dnaaf9, Selenop, Puf60, Fahd1, Atp6v1c1,
Ccdc47, Canx, Ccn2, Pttg1ip, Abhd14b, Cycs, Tmem9b, Vmp1, Mgst1, Sod2, Tnni3, Mtmr2, Atraid, Aifm1, Agxt2, Lamp2, Cth, Srsf5, Dlat, Ythdf3, Herpud1, Cotl1, Id2, Slc25a4, Mrpl17,
Rbm39, Ostf1, Acta2, Gpm6a, Prdx1, Apoo, Lactb2, Srsf11, Ppp1cb, Tfrc, Atad1, Ak3, Ndufb11, Cxcl12, Cdc50a, Luc7l2, Bcap31, Arl15, Hipk1, Nid2, Fbxw11, Dek, Me1, Gsta3, Atp5f1d,
Ermard, Atp1b3, Nnt, Papolb, Bpgm, Plekha1, Rida, Cert1, Lamtor1, Ldha, Scoc, Zfp36l1, Pole4, Tmem50a, Gclm, Fbxl5, Nek7, Cisd1, Defb1, Ppfibp1, Slc3a1, Ndel1, Dnaja2, Chpt1, Mrpl53,
Snx3, Spp2, Rab5if, Ccni, Sar1b, Gdi2, Epcam, Tm9sf2, Maf, Col4a5, Clpx, Plekhb2, Tmem14c, Ran, Eif2s2, Ppp2r1b, Dstn, RGD1565889, Vps29, Papola, Nap1l4, Pef1, Rab29, Dars1, Sccpdh,
Nlrp6, P4hb, Tmbim6, Mal2, Ndfip1, Acox1, Cyp4a8, Rpl32, Rhoa, Tceal9, Grpel1, Ppp2ca, Cbr4, Atp5pb, Fh, Txnip, Acadm, Fmo3, Itm2c, Eci3, Marchf6, G6pc1, Snx2, Igsf11, Ctsc,
Txndc12, Pgam1, Tff3, Sub1, Msmo1, Pnp, Rab11a, Acsl4, Mdh2, Calm2, Uso1, Adi1, Hnrnpk, Psma6, Dusp7, Nit2, Cs, Hnmt, Nedd4, Psph, Tmed7, Swi5, Bmal1
